Set: KCNH2
Organism: Homo sapiens
Source: Harmonizome dataset CM4AI KOLF21J CRISPRi Gene Perturbation Atlas
Set type: gene perturbation
Association: gene-gene perturbation associations by differential expression of gene A following perturbation of gene B
Measurement: gene expression by RNA-seq
potassium channel, voltage gated eag related subfamily H, member 2. This gene encodes a voltage-activated potassium channel belonging to the eag family. It shares sequence similarity with the Drosophila ether-a-go-go (eag) gene. Mutations in this gene can cause long QT syndrome type 2 (LQT2). Transcript variants encoding distinct isoforms have been identified. [provided by RefSeq, Jul 2008] (NCBI Entrez Gene Database, 3757)

Increased expression (234):
CLDN2, CD14, SPINK1, SPINK4, FGL2, MUC6, NDST4, SLC35G5, TM4SF1, MYBPC1, BLK, MRPL53, SCN2B, FAM167A, TFPI, DMP1, DNAI2, FPR1, HBA2, TAS2R5, FOLR1, HTR6, SLC6A4, POLA1, NPAP1,
KCNJ5, ESX1, MMP20, VSX1, BMP5, LGALS4, LGALS2, SP6, MAS1, PNLDC1, FAM9B, PCDHGA11, PRSS21, TREML2, MISP, TCL1B, LILRB3, FOLR3, COL8A2, C19orf67, NUGGC, TRIM74, RAPSN, GNAT3, LRRC10B,
TMEM121, EBI3, KRABD1, CCDC187, EOLA1, CCN6, HTD2, NECTIN4, SPATS1, CLDN16, CD300LF, SCEL, UNC5CL, DUSP8, TAFA3, DEFB131B, SPMIP10, DRC5, LOC114841035, CSP2, CIMAP1B, CFAP97D2, GREP1, C20orf204, CFAP73,
H2BW2, TEX46, SMLR1, XKR3, TCF23, SPDYC, INSRR, PRR18, RUNX3, ZAN, PDE1B, PGC, ADGRG1, MSX2, CD79A, FOXI2, CCR3, OR52E6, SPATA22, OR51M1, ABCA8, UGT2A1, DYNAP, LTB, PRG4,
PGA5, ALG10B, S100G, NXPE2, SMIM22, CPSF4L, CYSLTR1, CYP2A6, CYP1A1, RNASE11, TBC1D10C, GOLGA6B, FAM177B, NPHS2, CDH19, MAB21L3, HHATL, THTPA, LRRC36, NGB, DUSP26, GP1BB, NIM1K, ERICH3, ERICH4,
OXGR1, C18orf63, CST1, CTAGE15, TTC9B, DRD2, RGS8, CITED1, PCDHAC2, CNR2, TEX29, NICN1, BTG4, PDK4, OR52N1, OR52N5, UPK1B, CA5A, CTSS, PCDHGA3, VWA3B, TEKT5, TEKT2, PCDH12, PPP1R14D,
CATIP, TBX1, EPHA5, PLA2G12B, PRH2, ITGAM, GGN, SLC51B, NLRP3, LANCL3, OR56B1, GPBAR1, GLT6D1, MT1M, ASCL2, PPEF2, POPDC2, TSKS, GPR179, SERPINC1, RAB7B, IL17B, AHSG, TEX38, ZNF648,
LRRC31, ANKRD2, ACTR3C, GRM6, IL12A, TMIGD3, ANKRD62, NUTM2F, ALOX15B, SPRN, MAEL, GALP, NRGN, EPX, CARNS1, TRPM8, GNGT2, TCF7, GRTP1, FERRY3, PARD6G, CBX8, TMEM191C, CIAO2A, LRRC49,
H1-2, VASH2, PLSCR3, HMGXB3, GRM2, TMEM233, NKPD1, UTS2, SLA2, PTPRG, ARID3B, INPP4B, RASL11B, C1RL, RBM46, EYA4, P3H2, CRELD2, ZNF630, RASIP1, RERE, TZMP1, MAP2K5-DT, RPL32, ATP5F1A,
CAMK1, DNHD1, ZC3H11A, LONRF2, HMGCS1, QSOX2, CREBRF, H2BC9, REL

Decreased expression (92):
- ZEB1 (zinc finger E-box binding homeobox 1)
- MRO (maestro)
- PPP1R36 (protein phosphatase 1 regulatory subunit 36)
- ZNF365 (zinc finger protein 365)
- DENND6B (DENN domain containing 6B)
- SHOX (SHOX homeobox)
- SLC2A4 (solute carrier family 2 member 4)
- ADAM20 (ADAM metallopeptidase domain 20)
- PEX12 (peroxisomal biogenesis factor 12)
- PCDHB13 (protocadherin beta 13)
- FGF22 (fibroblast growth factor 22)
- EPAS1 (endothelial PAS domain protein 1)
- NLRP7 (NLR family pyrin domain containing 7)
- SIX1 (SIX homeobox 1)
- IGSF22 (immunoglobulin superfamily member 22)
- RGMB (repulsive guidance molecule BMP co-receptor b)
- APBB1IP (amyloid beta precursor protein binding family B member 1 interacting protein)
- RAD9B (RAD9 checkpoint clamp component B)
- C17orf114 (chromosome 17 open reading frame 114)
- DRC1 (dynein regulatory complex subunit 1)
- LOC124906010 (uncharacterized LOC124906010)
- RNF227 (ring finger protein 227)
- SULT1A3 (sulfotransferase family 1A member 3)
- MAFA (MAF bZIP transcription factor A)
- TF (transferrin)
- KCNE5 (potassium voltage-gated channel subfamily E regulatory subunit 5)
- PRPH2 (peripherin 2)
- OR2A42 (olfactory receptor family 2 subfamily A member 42)
- PNMA8B (PNMA family member 8B)
- SPOCD1 (SPOC domain containing 1)
- CPT1B (carnitine palmitoyltransferase 1B)
- KCNK10 (potassium two pore domain channel subfamily K member 10)
- HMGB2 (high mobility group box 2)
- GOPC (golgi associated PDZ and coiled-coil motif containing)
- USP6 (ubiquitin specific peptidase 6)
- RASGRP4 (RAS guanyl releasing protein 4)
- CUL2 (cullin 2)
- THAP9 (THAP domain containing 9)
- BMP1 (bone morphogenetic protein 1)
- RAB5IF (RAB5 interacting factor)
- SSBP1 (single stranded DNA binding protein 1)
- TSG101 (tumor susceptibility 101)
- DIABLO (diablo IAP-binding mitochondrial protein)
- RNASE4 (ribonuclease A family member 4)
- SYNDIG1L (synapse differentiation inducing 1 like)
- GBA1 (glucosylceramidase beta 1)
- PPP5C (protein phosphatase 5 catalytic subunit)
- PXDN (peroxidasin)
- SLC39A1 (solute carrier family 39 member 1)
- VMA12 (vacuolar ATPase assembly factor VMA12)
- FOXH1 (forkhead box H1)
- EPHX3 (epoxide hydrolase 3)
- RARRES2 (retinoic acid receptor responder 2)
- PEBP4 (phosphatidylethanolamine binding protein 4)
- LRRTM2 (leucine rich repeat transmembrane neuronal 2)
- EPC1 (enhancer of polycomb 1)
- CDKN2D (cyclin dependent kinase inhibitor 2D)
- SCUBE2 (signal peptide, CUB domain and EGF like domain containing 2)
- RACK1 (receptor for activated C kinase 1)
- GLS2 (glutaminase 2)
- IFT81 (intraflagellar transport 81)
- ZNF329 (zinc finger protein 329)
- TMEM231 (transmembrane protein 231)
- TBC1D17 (TBC1 domain family member 17)
- ZNF419 (zinc finger protein 419)
- NRCAM (neuronal cell adhesion molecule)
- PLXNA2 (plexin A2)
- KLB (klotho beta)
- PANK4 (pantothenate kinase 4 (inactive))
- GHRL (ghrelin and obestatin prepropeptide)
- RCN1 (reticulocalbin 1)
- CILP2 (cartilage intermediate layer protein 2)
- ITGA3 (integrin subunit alpha 3)
- NATD1 (N-acetyltransferase domain containing 1)
- ME1 (malic enzyme 1)
- KCNH2 (potassium voltage-gated channel subfamily H member 2)
- ASXL2 (ASXL transcriptional regulator 2)
- SFT2D3 (SFT2 domain containing 3)
- DENND2B (DENN domain containing 2B)
- NUBP1 (NUBP iron-sulfur cluster assembly factor 1, cytosolic)
- SURF1 (SURF1 cytochrome c oxidase assembly factor)
- RBM19 (RNA binding motif protein 19)
- SAFB (scaffold attachment factor B)
- PFN1 (profilin 1)
- TLN2 (talin 2)
- ZNF83 (zinc finger protein 83)
- MOGS (mannosyl-oligosaccharide glucosidase)
- ATCAY (ATCAY kinesin light chain interacting caytaxin)
- SYT12 (synaptotagmin 12)
- PVALB (parvalbumin)
- CSRP1 (cysteine and glycine rich protein 1)
- SNRNP35 (small nuclear ribonucleoprotein U11/U12 subunit 35)
